# Methotrexate_NCI-H1573

Organism: Homo sapiens
Source: Harmonizome dataset Tahoe Therapeutics Tahoe 100M Perturbation Atlas
Set type: drug perturbation
Association: gene-drug perturbation associations by differential expression of gene following drug perturbation
Measurement: gene expression by RNA-seq

Methotrexate perturbation in NCI-H1573 cell line (Tahoe Therapeutics)

Increased expression (100):
- TXNRD1 (thioredoxin reductase 1)
- ERO1A (endoplasmic reticulum oxidoreductase 1 alpha)
- MCL1 (MCL1 apoptosis regulator, BCL2 family member)
- PCBP2 (poly(rC) binding protein 2)
- LAMC2 (laminin subunit gamma 2)
- GPRC5A (G protein-coupled receptor class C group 5 member A)
- CES1 (carboxylesterase 1)
- PGK1 (phosphoglycerate kinase 1)
- SCD (stearoyl-CoA desaturase)
- PLEC (plectin)
- PPFIA1 (PPFI scaffold protein A1)
- GNPDA1 (glucosamine-6-phosphate deaminase 1)
- CPE (carboxypeptidase E)
- NGLY1 (N-glycanase 1)
- LAMB3 (laminin subunit beta 3)
- SOD2 (superoxide dismutase 2)
- LDHA (lactate dehydrogenase A)
- MKI67 (marker of proliferation Ki-67)
- LAMA4 (laminin subunit alpha 4)
- SLTM (SAFB like transcription modulator)
- CAMTA1 (calmodulin binding transcription activator 1)
- LMO7 (LIM domain 7)
- RPS3 (ribosomal protein S3)
- EEF2 (eukaryotic translation elongation factor 2)
- UBC (ubiquitin C)
- ADAR (adenosine deaminase RNA specific)
- CYP24A1 (cytochrome P450 family 24 subfamily A member 1)
- GRB10 (growth factor receptor bound protein 10)
- RTN4 (reticulon 4)
- MT2A (metallothionein 2A)
- PHLDA1 (pleckstrin homology like domain family A member 1)
- ANKRD10 (ankyrin repeat domain 10)
- B2M (beta-2-microglobulin)
- DSPP (dentin sialophosphoprotein)
- HNRNPU (heterogeneous nuclear ribonucleoprotein U)
- ACSL3 (acyl-CoA synthetase long chain family member 3)
- ERRFI1 (ERBB receptor feedback inhibitor 1)
- SMG1 (SMG1 nonsense mediated mRNA decay associated PI3K related kinase)
- MYH9 (myosin heavy chain 9)
- CTNNA1 (catenin alpha 1)
- FAM13A (family with sequence similarity 13 member A)
- ENO1 (enolase 1)
- CTTN (cortactin)
- PTGS2 (prostaglandin-endoperoxide synthase 2)
- RAPGEF2 (Rap guanine nucleotide exchange factor 2)
- CTNND1 (catenin delta 1)
- RPL3 (ribosomal protein L3)
- STC1 (stanniocalcin 1)
- ST14 (ST14 transmembrane serine protease matriptase)
- AGO2 (argonaute RISC catalytic component 2)
- ATP1B1 (ATPase Na+/K+ transporting subunit beta 1)
- RAB27B (RAB27B, member RAS oncogene family)
- SEMA4B (semaphorin 4B)
- PKM (pyruvate kinase M1/2)
- RABGEF1 (RAB guanine nucleotide exchange factor 1)
- CSDE1 (cold shock domain containing E1)
- SMAD3 (SMAD family member 3)
- NPC1 (NPC intracellular cholesterol transporter 1)
- IQGAP1 (IQ motif containing GTPase activating protein 1)
- SREBF2 (sterol regulatory element binding transcription factor 2)
- TNIP1 (TNFAIP3 interacting protein 1)
- BACE2 (beta-secretase 2)
- EYA2 (EYA transcriptional coactivator and phosphatase 2)
- RNF19A (ring finger protein 19A, RBR E3 ubiquitin protein ligase)
- MARF1 (meiosis regulator and mRNA stability factor 1)
- SLC5A3 (solute carrier family 5 member 3)
- UBE2D3 (ubiquitin conjugating enzyme E2 D3)
- ZBTB20 (zinc finger and BTB domain containing 20)
- RPS18 (ribosomal protein S18)
- SRSF5 (serine and arginine rich splicing factor 5)
- KANSL1 (KAT8 regulatory NSL complex subunit 1)
- PTPN12 (protein tyrosine phosphatase non-receptor type 12)
- RNF149 (ring finger protein 149)
- FZR1 (fizzy and cell division cycle 20 related 1)
- PRRC2C (proline rich coiled-coil 2C)
- PPP1R15A (protein phosphatase 1 regulatory subunit 15A)
- ARFGEF2 (ARF guanine nucleotide exchange factor 2)
- TRIP12 (thyroid hormone receptor interactor 12)
- ZKSCAN1 (zinc finger with KRAB and SCAN domains 1)
- CLTC (clathrin heavy chain)
- JAK1 (Janus kinase 1)
- NDRG1 (N-myc downstream regulated 1)
- BCAR3 (BCAR3 adaptor protein, NSP family member)
- CAB39 (calcium binding protein 39)
- DHFR (dihydrofolate reductase)
- CAP1 (cyclase associated actin cytoskeleton regulatory protein 1)
- USP9X (ubiquitin specific peptidase 9 X-linked)
- NDE1 (nudE neurodevelopment protein 1)
- P4HA1 (prolyl 4-hydroxylase subunit alpha 1)
- TPM3 (tropomyosin 3)
- MCTP1 (multiple C2 and transmembrane domain containing 1)
- ZMYND8 (zinc finger MYND-type containing 8)
- SRRM2 (serine/arginine repetitive matrix 2)
- AREG (amphiregulin)
- LRRFIP1 (LRR binding FLII interacting protein 1)
- RSF1 (remodeling and spacing factor 1)
- TM9SF3 (transmembrane 9 superfamily member 3)
- APP (amyloid beta precursor protein)
- TMEM167A (transmembrane protein 167A)
- EIF2AK2 (eukaryotic translation initiation factor 2 alpha kinase 2)

Decreased expression (100):
GAPDH, THSD4, HSP90B1, PDE4D, INTS6, NABP1, PTPRM, ASPH, CAV1, MYOF, HSPA5, RIMS2, SLC7A11, ACTG1, MORF4L2, EGR1, EGFR, ZSWIM6, H1-0, ARIH1, VCL, ANKRD37, GRAMD1B, SCEL, NPAS2,
SHANK2, CXCL8, HOMER1, RNF213, CEACAM6, KCNMA1, CD55, HSP90AA1, IMMP2L, RPLP1, P4HB, MAML3, PDIA3, FUS, IGFBP5, SLC38A2, SLC35F3, FOSB, SMYD3, FNDC3B, LGALS12, BRIP1, NAALADL2, TBC1D8, RABGAP1L,
RAD51B, ABL2, LRBA, S100A10, GPHN, NEDD4L, CCND1, SRGAP1, GPC6, PRKCA, CATSPERB, NR4A2, PDLIM5, ATF6, POLR2A, IER3, SUPT3H, FOS, HILPDA, RAB7A, DNAH14, MYO1E, KRT86, CMIP, NHS,
EIF4G3, DIP2B, FTH1, ATP1B3, SMOC1, MIPOL1, FOXP1, SLC25A37, MAP7, HERC4, NCOA7, ASAP1, EMP1, GM2A, CCSER1, SP100, AP1S3, FLNA, DENND5B, ATP2A2, PM20D1, CLIP1, DYRK1A, RYK, KDM3B
